Organism: Homo sapiens
Source: PTMsigDB
Category: sites that change under a drug in P100 assays

Proteins with sites that go up (104):
- AFDN (afadin, adherens junction formation factor): S1107 up
- AHNAK (AHNAK nucleoprotein): S115 up
- AKIRIN2 (akirin 2): S21 up
- AMPD2 (adenosine monophosphate deaminase 2): S168 up
- ANAPC1 (anaphase promoting complex subunit 1): S1347 up
- ANP32A (acidic nuclear phosphoprotein 32 family member A): S17 up
- ATXN2L (ataxin 2 like): S339 up
- BAZ1B (bromodomain adjacent to zinc finger domain 1B): S361 up
- BBX (BBX high mobility group box domain containing): S243 up
- CAAP1 (caspase activity and apoptosis inhibitor 1): S203 up
- CAP1 (cyclase associated actin cytoskeleton regulatory protein 1): S308 up
- CCNL1 (cyclin L1): S374 up
- CDK12 (cyclin dependent kinase 12): T692 up
- CLIP1 (CAP-Gly domain containing linker protein 1): S204 up
- DCP1A (decapping mRNA 1A): S353 up
- DMXL2 (Dmx like 2): S1857 up
- EDC3 (enhancer of mRNA decapping 3): S161 up
- EDC4 (enhancer of mRNA decapping 4): S844 up
- ERRFI1 (ERBB receptor feedback inhibitor 1): S369 up
- FOXN3 (forkhead box N3): S448 up
- FRMD6 (FERM domain containing 6): S542 up
- GIGYF2 (GRB10 interacting GYF protein 2): S30 up
- GIPC1 (GIPC PDZ domain containing family member 1): S225 up
- GOLGA4 (golgin A4): S71 up
- GON4L (gon-4 like): S1255 up
- GPRIN1 (G protein regulated inducer of neurite outgrowth 1): S850 up
- H1-10 (H1.10 linker histone): S31 up
- HCFC1 (host cell factor C1): S1507 up
- HJURP (Holliday junction recognition protein): S412 up
- HMGA1 (high mobility group AT-hook 1): S44 up
- HNRNPA2B1 (heterogeneous nuclear ribonucleoprotein A2/B1): S225 up
- HP1BP3 (heterochromatin protein 1 binding protein 3): T51 up
- IGF2BP1 (insulin like growth factor 2 mRNA binding protein 1): S181 up
- INTS10 (integrator complex subunit 10): S231 up
- IRF2BP1 (interferon regulatory factor 2 binding protein 1): S453 up
- KHDRBS1 (KH RNA binding domain containing, signal transduction associated 1): T33 up
- LARP1 (La ribonucleoprotein 1, translational regulator): S521 up
- LDB1 (LIM domain binding 1): S302 up
- LEMD2 (LEM domain nuclear envelope protein 2): S499 up
- LUC7L2 (LUC7 like 2, pre-mRNA splicing factor): S347 up
- MAGED2 (MAGE family member D2): S218 up
- MAP4 (microtubule associated protein 4): S787 up
- MAP7D1 (MAP7 domain containing 1): S399 up
- MARCKSL1 (MARCKS like 1): S36 up
- MARK3 (microtubule affinity regulating kinase 3): S400 up
- MEPCE (methylphosphate capping enzyme): S60 up
- MKI67 (marker of proliferation Ki-67): T1923 up
- MTA1 (metastasis associated 1): T564 up
- NBN (nibrin): S343 up
- NCAPH (non-SMC condensin I complex subunit H): S81 up
- NCOR1 (nuclear receptor corepressor 1): S2184 up
- NFATC2 (nuclear factor of activated T cells 2): S110 up; S236 up
- NFRKB (nuclear factor related to kappaB binding protein): S298 up
- OSBPL10 (oxysterol binding protein like 10): S223 up
- PACSIN3 (protein kinase C and casein kinase substrate in neurons 3): S354 up
- PATJ (PATJ crumbs cell polarity complex component): T335 up
- PHACTR2 (phosphatase and actin regulator 2): S560 up
- PLEC (plectin): S21 up
- PLEKHO2 (pleckstrin homology domain containing O2): S390 up
- PNISR (PNN interacting serine and arginine rich protein): S211 up
- PPHLN1 (periphilin 1): S205 up
- PPIG (peptidylprolyl isomerase G): S687 up
- PPP1R12A (protein phosphatase 1 regulatory subunit 12A): S507 up
- PPP1R35 (protein phosphatase 1 regulatory subunit 35): S52 up
- PRKAR1B (protein kinase cAMP-dependent type I regulatory subunit beta): S83 up
- PRP4K (pre-mRNA processing factor kinase PRP4K): Y849 up
- PRRC2B (proline rich coiled-coil 2B): S416 up
- PTGES3 (prostaglandin E synthase 3): S113 up
- Q16637: T69 up
- RALBP1 (ralA binding protein 1): S29 up; S645 up
- RBM26 (RNA binding motif protein 26): S127 up
- RHBDF1 (rhomboid 5 homolog 1): S76 up
- RNF20 (ring finger protein 20): S138 up
- RPLP0 (ribosomal protein lateral stalk subunit P0): S304 up
- RPS29 (ribosomal protein S29): S9 up
- RPS6KA4 (ribosomal protein S6 kinase A4): S745 up
- RRP36 (ribosomal RNA processing 36): S73 up
- SAFB2 (scaffold attachment factor B2): S444 up
- SATB2 (SATB homeobox 2): S587 up
- SF3B2 (splicing factor 3b subunit 2): S309 up
- SH3GL1 (SH3 domain containing GRB2 like 1, endophilin A2): S288 up
- SLBP (stem-loop histone mRNA binding protein): S23 up
- SMARCA4 (SWI/SNF related BAF chromatin remodeling complex subunit ATPase 4): S1417 up
- SMG7 (SMG7 nonsense mediated mRNA decay factor): S781 up
- SPAG1 (sperm associated antigen 1): S423 up
- SREK1 (splicing regulatory glutamic acid and lysine rich protein 1): T363 up
- STIM1 (stromal interaction molecule 1): S608 up
- TBC1D25 (TBC1 domain family member 25): S506 up
- TLN1 (talin 1): S2040 up
- TNIP1 (TNFAIP3 interacting protein 1): S403 up
- TP53 (tumor protein p53): S315 up
- TP53BP1 (tumor protein p53 binding protein 1): S1094 up
- TRAF1 (TNF receptor associated factor 1): S66 up
- TRAFD1 (TRAF-type zinc finger domain containing 1): S327 up
- TSC2 (TSC complex subunit 2): T1393 up
- TTYH3 (tweety family member 3): S496 up
- UBAP2 (ubiquitin associated protein 2): S473 up
- USP24 (ubiquitin specific peptidase 24): S1299 up
- UTP3 (UTP3 small subunit processome component): T362 up
- VGF (VGF nerve growth factor inducible): S420 up
- WRNIP1 (WRN helicase interacting protein 1): S65 up
- XRCC1 (X-ray repair cross complementing 1): S241 up
- ZC2HC1A (zinc finger C2HC-type containing 1A): S292 up
- ZC3H18 (zinc finger CCCH-type containing 18): S487 up

Proteins with sites that go down (70):
- PI4KB (phosphatidylinositol 4-kinase beta): S294 down
- CTNND1 (catenin delta 1): T310 down
- ABI1 (abl interactor 1): S225 down
- SEPTIN7 (septin 7): T426 down
- UBE4B (ubiquitination factor E4B): S105 down
- CCNT2 (cyclin T2): S480 down
- KIF4A (kinesin family member 4A): S801 down
- SCAF1 (SR-related CTD associated factor 1): S548 down
- DST (dystonin): S1382 down
- NUMBL (NUMB like endocytic adaptor protein): S224 down
- C8orf33 (chromosome 8 open reading frame 33): T19 down
- EEF2 (eukaryotic translation elongation factor 2): S279 down
- ULK1 (unc-51 like autophagy activating kinase 1): S556 down
- LMNA (lamin A/C): S22 down
- ADD3 (adducin 3): S461 down
- SRRM1 (serine and arginine repetitive matrix 1): S638 down; S874 down
- PBRM1 (polybromo 1): T301 down
- PHC3 (polyhomeotic homolog 3): S842 down
- NONO (non-POU domain containing octamer binding): T15 down
- SSH1 (slingshot protein phosphatase 1): S937 down
- INCENP (inner centromere protein): S275 down
- STARD13 (StAR related lipid transfer domain containing 13): S411 down
- CHD4 (chromodomain helicase DNA binding protein 4): S1535 down
- NPM1 (nucleophosmin 1): S4 down
- METTL14 (methyltransferase 14, N6-adenosine-methyltransferase non-catalytic subunit): S399 down
- P12763: S323 down
- MFF (mitochondrial fission factor): S157 down
- CDYL (chromodomain Y like): S88 down
- CHAMP1 (chromosome alignment maintaining phosphoprotein 1): S476 down
- PACS2 (phosphofurin acidic cluster sorting protein 2): S453 down
- SRRT (serrate, RNA effector molecule): S51 down
- CSNK2B (casein kinase 2 beta): S209 down
- BABAM1 (BRISC and BRCA1 A complex member 1): S29 down
- NECTIN2 (nectin cell adhesion molecule 2): T459 down
- ACSS2 (acyl-CoA synthetase short chain family member 2): S30 down
- SETD2 (SET domain containing 2, histone lysine methyltransferase): S532 down
- DSN1 (DSN1 component of MIS12 kinetochore complex): S58 down
- THRAP3 (thyroid hormone receptor associated protein 3): S408 down
- RSL1D1 (ribosomal L1 domain containing 1): S427 down
- TERF2IP (TERF2 interacting protein): S203 down
- LMO7 (LIM domain 7): S300 down
- MRE11 (MRE11 double strand break repair nuclease): S688 down; S689 down
- EXPH5 (exophilin 5): S1821 down
- AKAP12 (A-kinase anchoring protein 12): S612 down
- BCLAF1 (BCL2 associated transcription factor 1): S648 down
- TP53I11 (tumor protein p53 inducible protein 11): S14 down
- PHLDB2 (pleckstrin homology like domain family B member 2): S204 down
- TACC3 (transforming acidic coiled-coil containing protein 3): S434 down
- MATR3 (matrin 3): S188 down
- TMSB10 (thymosin beta 10): T23 down
- TASOR (transcription activation suppressor): S927 down
- RBM15B (RNA binding motif protein 15B): S609 down
- MTFR1L (mitochondrial fission regulator 1 like): S237 down
- DMAP1 (DNA methyltransferase 1 associated protein 1): T445 down
- ARAF (A-Raf proto-oncogene, serine/threonine kinase): S186 down
- RPLP1 (ribosomal protein lateral stalk subunit P1): S101 down
- ZC3H13 (zinc finger CCCH-type containing 13): S1208 down
- AJUBA (ajuba LIM protein): S263 down
- RGS3 (regulator of G protein signaling 3): S943 down
- PHF6 (PHD finger protein 6): S199 down
- UNG (uracil DNA glycosylase): S14 down
- ABCF1 (ATP binding cassette subfamily F member 1): S166 down
- VASP (vasodilator stimulated phosphoprotein): S239 down
- WAPL (WAPL cohesin release factor): S77 down
- TFAP4 (transcription factor AP-4): S124 down
- H1-3 (H1.3 linker histone, cluster member): T147 down
- RPLP2 (ribosomal protein lateral stalk subunit P2): S102 down
- ARHGAP29 (Rho GTPase activating protein 29): S949 down
- MICALL1 (MICAL like 1): S471 down
- NOLC1 (nucleolar and coiled-body phosphoprotein 1): S538 down

Proteins with sites that go both ways (3):
- SRRM2 (serine/arginine repetitive matrix 2): S2132 up; S1987 down; S876 down
- PHLDB1 (pleckstrin homology like domain family B member 1): S419 down; S461 up
- LMNB1 (lamin B1): S23 up; S391 down

Signature: ISOPROTERENOL
